Compound: 0297417-0002B
Species: Homo sapiens
Database: DSigDB
Evidence: expression signature from Connectivity Map microarrays

Down in MCF7 cells (99):
- ACP2 (acid phosphatase 2, lysosomal)
- ADCY3 (adenylate cyclase 3)
- ANP32A (acidic nuclear phosphoprotein 32 family member A)
- ARMCX5 (armadillo repeat containing X-linked 5)
- BAG2 (BAG cochaperone 2)
- BRIP1 (BRCA1 interacting DNA helicase 1)
- BTG3 (BTG anti-proliferation factor 3)
- CA2 (carbonic anhydrase 2)
- CARD10 (caspase recruitment domain family member 10)
- CCNE1 (cyclin E1)
- CCNE2 (cyclin E2)
- CDC25A (cell division cycle 25A)
- CDC45 (cell division cycle 45)
- CDC6 (cell division cycle 6)
- CHAF1B (chromatin assembly factor 1 subunit B)
- CTPS1 (CTP synthase 1)
- CYREN (cell cycle regulator of NHEJ)
- DNAJA1 (DnaJ heat shock protein family (Hsp40) member A1)
- DSCC1 (DNA replication and sister chromatid cohesion 1)
- DTL (denticleless E3 ubiquitin protein ligase adapter)
- ENDOD1 (endonuclease domain containing 1)
- ENO1 (enolase 1)
- EXO1 (exonuclease 1)
- FAM86B1 (family with sequence similarity 86 member B1 (gene/pseudogene))
- FAM86B2 (family with sequence similarity 86 member B2)
- FAM86C1P (family with sequence similarity 86 member C1, pseudogene)
- FAM86DP (family with sequence similarity 86 member D, pseudogene)
- FAM86FP (family with sequence similarity 86 member F, pseudogene)
- FANCL (FA complementation group L)
- FEN1 (flap structure-specific endonuclease 1)
- FGFR3 (fibroblast growth factor receptor 3)
- GABPB1 (GA binding protein transcription factor subunit beta 1)
- GALE (UDP-galactose-4-epimerase)
- GINS1 (GINS complex subunit 1)
- GINS4 (GINS complex subunit 4)
- GMNN (geminin DNA replication inhibitor)
- HELLS (helicase, lymphoid specific)
- HIRA (histone cell cycle regulator)
- HSPA14 (heat shock protein family A (Hsp70) member 14)
- HSPA1A (heat shock protein family A (Hsp70) member 1A)
- HSPA1B (heat shock protein family A (Hsp70) member 1B)
- HSPA2 (heat shock protein family A (Hsp70) member 2)
- HSPA8 (heat shock protein family A (Hsp70) member 8)
- HSPH1 (heat shock protein family H (Hsp110) member 1)
- ID1 (inhibitor of DNA binding 1)
- LHX2 (LIM homeobox 2)
- MAK16 (MAK16 homolog)
- MAT2A (methionine adenosyltransferase 2A)
- MCM10 (minichromosome maintenance 10 replication initiation factor)
- MCM4 (minichromosome maintenance complex component 4)
- MCM5 (minichromosome maintenance complex component 5)
- MCM6 (minichromosome maintenance complex component 6)
- MIR636 (microRNA 636)
- MOCOS (molybdenum cofactor sulfurase)
- MSH6 (mutS homolog 6)
- NFYB (nuclear transcription factor Y subunit beta)
- NUP155 (nucleoporin 155)
- NUP98 (nucleoporin 98 and 96 precursor)
- P2RY2 (purinergic receptor P2Y2)
- PAQR4 (progestin and adipoQ receptor family member 4)
- PHLDA2 (pleckstrin homology like domain family A member 2)
- PIP5K1A (phosphatidylinositol-4-phosphate 5-kinase type 1 alpha)
- PNO1 (partner of NOB1 homolog)
- PNP (purine nucleoside phosphorylase)
- POLA2 (DNA polymerase alpha 2, accessory subunit)
- POLE2 (DNA polymerase epsilon 2, accessory subunit)
- POLQ (DNA polymerase theta)
- PP14571
- PPID (peptidylprolyl isomerase D)
- PPIF (peptidylprolyl isomerase F)
- PSME3 (proteasome activator subunit 3)
- RAD23B (RAD23 nucleotide excision repair protein B)
- RBM12 (RNA binding motif protein 12)
- RCC1 (regulator of chromosome condensation 1)
- RFC2 (replication factor C subunit 2)
- RFC3 (replication factor C subunit 3)
- RFC5 (replication factor C subunit 5)
- RIOX1 (ribosomal oxygenase 1)
- RRM2 (ribonucleotide reductase regulatory subunit M2)
- RRP15 (ribosomal RNA processing 15 homolog)
- SLC16A6 (solute carrier family 16 member 6)
- SLC25A11 (solute carrier family 25 member 11)
- SLC27A2 (solute carrier family 27 member 2)
- SMG7 (SMG7 nonsense mediated mRNA decay factor)
- SNORD14C (small nucleolar RNA, C/D box 14C)
- SNORD14D (small nucleolar RNA, C/D box 14D)
- SPAG1 (sperm associated antigen 1)
- SPC25 (SPC25 component of NDC80 kinetochore complex)
- SPHK1 (sphingosine kinase 1)
- SRSF10 (serine and arginine rich splicing factor 10)
- SRSF2 (serine and arginine rich splicing factor 2)
- SRSF3 (serine and arginine rich splicing factor 3)
- SRSF6 (serine and arginine rich splicing factor 6)
- SRSF7 (serine and arginine rich splicing factor 7)
- STIP1 (stress induced phosphoprotein 1)
- TIPIN (TIMELESS interacting protein)
- TLCD3A (TLC domain containing 3A)
- TNFRSF12A (TNF receptor superfamily member 12A)
- TXNIP (thioredoxin interacting protein)

Up in MCF7 cells (58):
- IL6ST (interleukin 6 cytokine family signal transducer)
- PNRC1 (proline rich nuclear receptor coactivator 1)
- TSC22D3 (TSC22 domain family member 3)
- DEPTOR (DEP domain containing MTOR interacting protein)
- PDCD4 (programmed cell death 4)
- HBP1 (HMG-box transcription factor 1)
- KLF7 (KLF transcription factor 7)
- KLF6 (KLF transcription factor 6)
- H3C10 (H3 clustered histone 10)
- DNMBP (dynamin binding protein)
- CTTN (cortactin)
- NEDD9 (neural precursor cell expressed, developmentally down-regulated 9)
- H2AC8 (H2A clustered histone 8)
- AQP3 (aquaporin 3 (Gill blood group))
- SVIL (supervillin)
- FAM174B (family with sequence similarity 174 member B)
- STARD13 (StAR related lipid transfer domain containing 13)
- CSNK2A2 (casein kinase 2 alpha 2)
- MIR4680 (microRNA 4680)
- DSCAM (DS cell adhesion molecule)
- MIR4800 (microRNA 4800)
- YPEL5 (yippee like 5)
- KDM3A (lysine demethylase 3A)
- IFNGR1 (interferon gamma receptor 1)
- CALHM2 (calcium homeostasis modulator family member 2)
- CLK1 (CDC like kinase 1)
- SUN1 (Sad1 and UNC84 domain containing 1)
- MAFF (MAF bZIP transcription factor F)
- ISG20 (interferon stimulated exonuclease gene 20)
- SGCG (sarcoglycan gamma)
- N4BP2L2 (NEDD4 binding protein 2 like 2)
- SAT1 (spermidine/spermine N1-acetyltransferase 1)
- MXD4 (MAX dimerization protein 4)
- SLC2A10 (solute carrier family 2 member 10)
- DIAPH2 (diaphanous related formin 2)
- LGALS8 (galectin 8)
- BTG1 (BTG anti-proliferation factor 1)
- IFIH1 (interferon induced with helicase C domain 1)
- NFKBIA (NFKB inhibitor alpha)
- STON1 (stonin 1)
- UBE2H (ubiquitin conjugating enzyme E2 H)
- OPTN (optineurin)
- H2AC4 (H2A clustered histone 4)
- IRS2 (insulin receptor substrate 2)
- SMIM7 (small integral membrane protein 7)
- LRIG1 (leucine rich repeats and immunoglobulin like domains 1)
- SIK1 (salt inducible kinase 1)
- GDF15 (growth differentiation factor 15)
- BAG1 (BAG cochaperone 1)
- S100P (S100 calcium binding protein P)
- SOCS2 (suppressor of cytokine signaling 2)
- APOLD1 (apolipoprotein L domain containing 1)
- CCNG2 (cyclin G2)
- APP (amyloid beta precursor protein)
- KLHL24 (kelch like family member 24)
- H2BC21 (H2B clustered histone 21)
- NR3C1 (nuclear receptor subfamily 3 group C member 1)
- BCL6 (BCL6 transcription repressor)

Down in PC3 cells (72):
ADRB2 ASF1B BCLAF1 BLM CCN1 CCN2 CCNE1 CCNE2 CDC25A CDC45 CDC6 CDC7 CDT1 CHAF1A CHAF1B COG5 CTPS1 CXXC1 DDX11 DDX12P DNA2 DSCC1 DTL E2F1 ENC1
EXO1 FEN1 FIRRM FOXA2 GINS2 GINS4 HELLS HSPA1A HSPA1B INHBB INTS5 LMNB1 LOC642846 MCM10 MCM2 MCM3 MCM4 MCM5 MCM6 MCM7 NCLN NRF1 ORC1 PDE1C PKMYT1
POLA2 POLE2 POLQ PRIM1 PSEN2 RBM4B SEC14L1 SLC19A1 SOX4 SPC25 SRSF3 SRSF7 TEAD4 TIPIN TLE4 TMPO TRAPPC12 WDHD1 WNT7A XRCC2 ZNF576 ZNF668

Up in PC3 cells (127):
- ACLY (ATP citrate lyase)
- ACSL1 (acyl-CoA synthetase long chain family member 1)
- ARL14 (ARF like GTPase 14)
- ASNS (asparagine synthetase (glutamine-hydrolyzing))
- ATF3 (activating transcription factor 3)
- ATF4 (activating transcription factor 4)
- ATXN1 (ataxin 1)
- BHLHE40 (basic helix-loop-helix family member e40)
- BIRC3 (baculoviral IAP repeat containing 3)
- BMPR2 (bone morphogenetic protein receptor type 2)
- CALD1 (caldesmon 1)
- CCNG2 (cyclin G2)
- CD46 (CD46 molecule)
- CD55 (CD55 molecule (Cromer blood group))
- CD58 (CD58 molecule)
- CDKN1A (cyclin dependent kinase inhibitor 1A)
- CHAC1 (ChaC glutathione specific gamma-glutamylcyclotransferase 1)
- CLDND1 (claudin domain containing 1)
- CLIC4 (CLIC family member 4)
- CREM (cAMP responsive element modulator)
- CTH (cystathionine gamma-lyase)
- CXCL1 (C-X-C motif chemokine ligand 1)
- CXCL2 (C-X-C motif chemokine ligand 2)
- CXCL6 (C-X-C motif chemokine ligand 6)
- CXCL8 (C-X-C motif chemokine ligand 8)
- CYP51A1 (cytochrome P450 family 51 subfamily A member 1)
- DCTN4 (dynactin subunit 4)
- DDIT3 (DNA damage inducible transcript 3)
- DDIT4 (DNA damage inducible transcript 4)
- ELF3 (E74 like ETS transcription factor 3)
- EPB41L3 (erythrocyte membrane protein band 4.1 like 3)
- ERG28 (ergosterol biosynthesis 28 homolog)
- F2RL1 (F2R like trypsin receptor 1)
- FAM149B1 (family with sequence similarity 149 member B1)
- FBXL2 (F-box and leucine rich repeat protein 2)
- FGFBP1 (fibroblast growth factor binding protein 1)
- GEM (GTP binding protein overexpressed in skeletal muscle)
- GRAMD1B (GRAM domain containing 1B)
- GRB10 (growth factor receptor bound protein 10)
- GULP1 (GULP PTB domain containing engulfment adaptor 1)
- HERC4 (HECT and RLD domain containing E3 ubiquitin protein ligase 4)
- HERPUD1 (homocysteine inducible ER protein with ubiquitin like domain 1)
- HIVEP1 (HIVEP zinc finger 1)
- HMGCR (3-hydroxy-3-methylglutaryl-CoA reductase)
- HMGCS1 (3-hydroxy-3-methylglutaryl-CoA synthase 1)
- HNRNPD (heterogeneous nuclear ribonucleoprotein D)
- ICAM1 (intercellular adhesion molecule 1)
- ID1 (inhibitor of DNA binding 1)
- IDI1 (isopentenyl-diphosphate delta isomerase 1)
- IFIT1 (interferon induced protein with tetratricopeptide repeats 1)
- IFIT2 (interferon induced protein with tetratricopeptide repeats 2)
- IL15 (interleukin 15)
- IL23A (interleukin 23 subunit alpha)
- IL33 (interleukin 33)
- IL6 (interleukin 6)
- IL6ST (interleukin 6 cytokine family signal transducer)
- INSIG1 (insulin induced gene 1)
- INSIG2 (insulin induced gene 2)
- ISG20 (interferon stimulated exonuclease gene 20)
- JAK2 (Janus kinase 2)
- KLF2 (KLF transcription factor 2)
- KLF4 (KLF transcription factor 4)
- KLF6 (KLF transcription factor 6)
- KLF7 (KLF transcription factor 7)
- KLHL24 (kelch like family member 24)
- KMO (kynurenine 3-monooxygenase)
- KRT6B (keratin 6B)
- LIF (LIF interleukin 6 family cytokine)
- LIPG (lipase G, endothelial type)
- LOC100129518
- LPIN1 (lipin 1)
- LRRD1 (leucine rich repeats and death domain containing 1)
- LTB (lymphotoxin beta)
- MAP1LC3B (microtubule associated protein 1 light chain 3 beta)
- MAP4K3 (mitogen-activated protein kinase kinase kinase kinase 3)
- MET (MET proto-oncogene, receptor tyrosine kinase)
- MTM1 (myotubularin 1)
- NFKBIA (NFKB inhibitor alpha)
- NPC1 (NPC intracellular cholesterol transporter 1)
- NUPR1 (nuclear protein 1, transcriptional regulator)
- OASL (2'-5'-oligoadenylate synthetase like)
- PCK2 (phosphoenolpyruvate carboxykinase 2, mitochondrial)
- PDE8A (phosphodiesterase 8A)
- PJA2 (praja ring finger ubiquitin ligase 2)
- PMAIP1 (phorbol-12-myristate-13-acetate-induced protein 1)
- PNRC1 (proline rich nuclear receptor coactivator 1)
- POLI (DNA polymerase iota)
- PPM1B (protein phosphatase, Mg2+/Mn2+ dependent 1B)
- PRKCH (protein kinase C eta)
- PRKDC (protein kinase, DNA-activated, catalytic subunit)
- PRNP (prion protein (Kanno blood group))
- PSAT1 (phosphoserine aminotransferase 1)
- PSEN1 (presenilin 1)
- PTGS2 (prostaglandin-endoperoxide synthase 2)
- PTPN12 (protein tyrosine phosphatase non-receptor type 12)
- PTX3 (pentraxin 3)
- RAB1A (RAB1A, member RAS oncogene family)
- RHOB (ras homolog family member B)
- RHOQ (ras homolog family member Q)
- RIOK3 (RIO kinase 3)
- S100P (S100 calcium binding protein P)
- SAT1 (spermidine/spermine N1-acetyltransferase 1)
- SEC23A (SEC23 homolog A, COPII component)
- SEL1L (SEL1L adaptor subunit of SYVN1 ubiquitin ligase)
- SERPINB3 (serpin family B member 3)
- SGPP1 (sphingosine-1-phosphate phosphatase 1)
- SLC7A11 (solute carrier family 7 member 11)
- SMAD4 (SMAD family member 4)
- SMOX (spermine oxidase)
- SOD2 (superoxide dismutase 2)
- SQLE (squalene epoxidase)
- SQSTM1 (sequestosome 1)
- STC2 (stanniocalcin 2)
- TANK (TRAF family member associated NFKB activator)
- TCAF1 (TRPM8 channel associated factor 1)
- TMED2 (transmembrane p24 trafficking protein 2)
- TMEM230 (transmembrane protein 230)
- TNFAIP3 (TNF alpha induced protein 3)
- TNFSF15 (TNF superfamily member 15)
- TRIB3 (tribbles pseudokinase 3)
- TSC22D3 (TSC22 domain family member 3)
- UBE2H (ubiquitin conjugating enzyme E2 H)
- VEGFA (vascular endothelial growth factor A)
- WASHC4 (WASH complex subunit 4)
- WIPI1 (WD repeat domain, phosphoinositide interacting 1)
- XBP1 (X-box binding protein 1)
- YWHAZ (tyrosine 3-monooxygenase/tryptophan 5-monooxygenase activation protein zeta)
